Eplerenone_NCI-H460
Homo sapiens, Harmonizome dataset Tahoe Therapeutics Tahoe 100M Perturbation Atlas

Eplerenone perturbation in NCI-H460 cell line (Tahoe Therapeutics)

Set type: drug perturbation
Association: gene-drug perturbation associations by differential expression of gene following drug perturbation
Measurement: gene expression by RNA-seq

Increased expression (100):
- PDE10A (phosphodiesterase 10A)
- TRIO (trio Rho guanine nucleotide exchange factor)
- EFNA5 (ephrin A5)
- CDH11 (cadherin 11)
- SPTBN1 (spectrin beta, non-erythrocytic 1)
- SPOCK1 (SPARC (osteonectin), cwcv and kazal like domains proteoglycan 1)
- HSP90AA1 (heat shock protein 90 alpha family class A member 1)
- GBE1 (1,4-alpha-glucan branching enzyme 1)
- AGAP1 (ArfGAP with GTPase domain, ankyrin repeat and PH domain 1)
- PCBP3 (poly(rC) binding protein 3)
- GRAMD1B (GRAM domain containing 1B)
- TXNRD1 (thioredoxin reductase 1)
- EEF2 (eukaryotic translation elongation factor 2)
- PABPC1 (poly(A) binding protein cytoplasmic 1)
- GDA (guanine deaminase)
- PITPNC1 (phosphatidylinositol transfer protein cytoplasmic 1)
- DOCK4 (dedicator of cytokinesis 4)
- PDLIM5 (PDZ and LIM domain 5)
- HSP90AB1 (heat shock protein 90 alpha family class B member 1)
- HERC4 (HECT and RLD domain containing E3 ubiquitin protein ligase 4)
- POTEF (POTE ankyrin domain family member F)
- MSN (moesin)
- DST (dystonin)
- PTPN12 (protein tyrosine phosphatase non-receptor type 12)
- TPM3 (tropomyosin 3)
- LIMCH1 (LIM and calponin homology domains 1)
- SMOC1 (SPARC related modular calcium binding 1)
- PCBP2 (poly(rC) binding protein 2)
- PSD3 (pleckstrin and Sec7 domain containing 3)
- MDM2 (MDM2 proto-oncogene)
- PPFIBP1 (PPFIB scaffold protein 1)
- SAMD4A (sterile alpha motif domain containing 4A)
- DYNC1H1 (dynein cytoplasmic 1 heavy chain 1)
- PTEN (phosphatase and tensin homolog)
- PLCB1 (phospholipase C beta 1)
- KYNU (kynureninase)
- MYOF (myoferlin)
- CTIF (cap binding complex dependent translation initiation factor)
- EEF1A1 (eukaryotic translation elongation factor 1 alpha 1)
- PDE4D (phosphodiesterase 4D)
- COL4A6 (collagen type IV alpha 6 chain)
- HSPD1 (heat shock protein family D (Hsp60) member 1)
- FNDC3B (fibronectin type III domain containing 3B)
- DOCK5 (dedicator of cytokinesis 5)
- FLNB (filamin B)
- AKAP13 (A-kinase anchoring protein 13)
- UBXN4 (UBX domain protein 4)
- ZFAND3 (zinc finger AN1-type containing 3)
- TBL1XR1 (TBL1X/Y related 1)
- IMMP2L (inner mitochondrial membrane peptidase subunit 2)
- IGF2BP3 (insulin like growth factor 2 mRNA binding protein 3)
- VMP1 (vacuole membrane protein 1)
- DCBLD2 (discoidin, CUB and LCCL domain containing 2)
- NALF1 (NALCN channel auxiliary factor 1)
- FTH1 (ferritin heavy chain 1)
- CENPF (centromere protein F)
- PTK2 (protein tyrosine kinase 2)
- ANKRD11 (ankyrin repeat domain 11)
- CRIM1 (cysteine rich transmembrane BMP regulator 1)
- ADAMTS6 (ADAM metallopeptidase with thrombospondin type 1 motif 6)
- LAMC1 (laminin subunit gamma 1)
- TBC1D8 (TBC1 domain family member 8)
- SMYD3 (SET and MYND domain containing 3)
- SETD5 (SET domain containing 5)
- EPB41L3 (erythrocyte membrane protein band 4.1 like 3)
- BCAR3 (BCAR3 adaptor protein, NSP family member)
- TMX4 (thioredoxin related transmembrane protein 4)
- PRRC2B (proline rich coiled-coil 2B)
- WDR43 (WD repeat domain 43)
- COL8A1 (collagen type VIII alpha 1 chain)
- MYH9 (myosin heavy chain 9)
- HUWE1 (HECT, UBA and WWE domain containing E3 ubiquitin protein ligase 1)
- WWTR1 (WW domain containing transcription regulator 1)
- JMJD1C (jumonji domain containing 1C)
- SFPQ (splicing factor proline and glutamine rich)
- TBXT (T-box transcription factor T)
- MAML3 (mastermind like transcriptional coactivator 3)
- AKT3 (AKT serine/threonine kinase 3)
- ECPAS (Ecm29 proteasome adaptor and scaffold)
- EXOC4 (exocyst complex component 4)
- PPP4R3B (protein phosphatase 4 regulatory subunit 3B)
- ABL2 (ABL proto-oncogene 2, non-receptor tyrosine kinase)
- SFSWAP (splicing factor SWAP)
- PHF14 (PHD finger protein 14)
- ZNF638 (zinc finger protein 638)
- ADAM17 (ADAM metallopeptidase domain 17)
- NHS (NHS actin remodeling regulator)
- NPAS2 (neuronal PAS domain protein 2)
- CHD1 (chromodomain helicase DNA binding protein 1)
- APLP2 (amyloid beta precursor like protein 2)
- SPTAN1 (spectrin alpha, non-erythrocytic 1)
- NCOR2 (nuclear receptor corepressor 2)
- XRCC5 (X-ray repair cross complementing 5)
- HDAC4 (histone deacetylase 4)
- CSNK1A1 (casein kinase 1 alpha 1)
- BRIP1 (BRCA1 interacting DNA helicase 1)
- PRRC2C (proline rich coiled-coil 2C)
- PUM2 (pumilio RNA binding family member 2)
- EIF4B (eukaryotic translation initiation factor 4B)
- GSK3B (glycogen synthase kinase 3 beta)

Decreased expression (100):
GAPDH TPT1 TMSB10 VIM PTMA CD55 RPLP1 RPL37A RPS24 RPS12 RPL26 RPL12 HSP90B1 HSPA5 RPS3 RPS6 RPL31 RPLP2 CYP1B1 RPL36A RPS8 RPS19 RPS23 TM4SF1 RPL35A
RPS29 FTL RPL9 RPL19 RPL23 RPS27A RPL36 RPL34 NAP1L1 RACK1 S100A6 RPS25 CXCL8 RPLP0 RPS16 MT2A RPL7A RPS27 FN1 RPL11 RPL32 RPL13A RPL38 EIF1 S100A10
SRGN RPS14 RPS4X PGK1 RPS17 RPL37 HLA-B RPL35 RPS21 IER3 RPL18 RGS2 RPL28 RPS11 ISG15 SERPINE2 TFPI2 RPL27 RPS28 ATP5F1E LDHA PDGFA RPS10 SLC25A5 B2M
RPL10A RPS13 S100A9 SLC2A3 RPS15 RPL5 SEMA3A SCD ACTG1 ZC3HAV1 WSB1 GNAS RPL8 RPL30 IFIT3 SLC25A6 LOC112694756 BZW1 NPM1 ATP1B3 NDRG1 RPL7 LGALS1 LMNA RPL17-C18orf32
